Perturbed factor: NFKB1 (DataSet_03_196)
Organism: Homo sapiens
Source: KnockTF
Method: differential expression after knockdown or knockout of a transcription factor or cofactor; direction is not given

Most changed genes, in the source's order (500):
NFKB1, SLC7A11, NELL2, S100P, NCEH1, HINT3, CHAC1, SPTA1, H4C5, ERRFI1, IL20, CDX2, PNPLA8, PHGDH, ABCA12, GHR, XAB2, PLPP4, PSAT1, IFI6, STRADB, RAB11FIP1, CCR3, KAT2B, HOXC6,
CHST8, COXFA4L3, CACNA2D2, BLNK, CYP2W1, OSCP1, EYA2, NMI, TAB1, ISLR2, AGR3, GPNMB, PGM2L1, CYP1B1, NEBL, SLC16A14, ANKRA2, EGR3, FAM174A, MRPS12, ZBTB41, CBLN3, WIPI1, MAT2A, NEURL2,
FABP5, FHIT, KHDC1L, TAAR8, TMEM117, ANKRD30A, DDX43, LHX2, TAF1D, CLDND2, NKAIN3, SNX16, SCARNA15, PHOSPHO2, RHBDL1, AGPAT2, LIF, B3GALNT1, SLC38A5, RB1CC1, GARS1, ESAM, NBEA, NFKBIE, CORO2A,
ARHGEF4, HOXC4, THBS4, PLEKHG7, TMEM87B, SGCE, TRIM17, IGFBP3, RRAGB, GPR87, AEBP1, KRT33A, FAM3D, NUP43, SLPI, GARIN1A, TMCO1, TMC1, STC2, LAMC1, SLC25A33, CD8A, CSGALNACT1, ASS1, IFIT1,
NCKAP5, CTSG, TMEM267, BTNL8, MEIG1, DSCR8, PCK2, H4C8, PFKM, PSPH, ZNF683, RIN1, KLK6, RAB31, SLC16A6, SEPTIN4, UBE2QL1, CHAF1B, SVBP, GPRASP3, FAM163A, HGC6.3, DDX19B, MATN3, HBBP1,
NR1H3, TDRD1, RXRG, CRKL, RCOR2, NRCAM, CHIC2, IL4I1, SHMT2, UCN, CMPK2, BCO2, PLEC, ABCG2, PLEKHO1, R3HDM2, DTX3L, CBS, SLC45A1, FBXL19, PDCD4, MBOAT1, REG3G, DGCR2, S100A1,
HOMEZ, LOC285768, RPS24, CFAP44, RPPH1, SCT, FN3K, CCDC68, UMODL1-AS1, ZNF165, ZNF749, PARD6B, RPA4, BRAF, FBLN5, UBE2D1, PDIK1L, FRAT1, NECAB1, LNPK, RAVER1, AMBN, ITGA3, RTN4R, FSIP1,
PUS1, EVPL, SMO, DPY19L1P1, H2BC21, CGREF1, ITIH1, CCDC78, SYT1, SEMA3B, CCDC146, MEX3B, CAPN2, LXN, SH2D5, HMCN1, TGIF2, PAIP2B, XK, ATP6V1C1, PAFAH2, C17orf67, MYL2, PITX1, PGM5,
S100A14, PRDM12, LRIG3, RCN1, TIMP4, MIGA1, SLC2A10, ASNS, RELL1, HEPACAM2, SELENOM, MEIS1, GTPBP10, ZFYVE1, LMNB1, GRAMD1C, ZNF543, PRKAG3, HLA-DQA1, C1orf105, KCNG4, TRIM59, SCIN, MMP7, KBTBD8,
RHPN2, ZBTB6, GAST, RAB38, SPATC1, AMPD1, MS4A5, SAXO1, TSPYL4, CCNG1, SSTR5, GPR75, PIPOX, C4orf36, ZNF778, LDHC, SPRR1B, TTTY15, QRFPR, PKIG, PAQR7, NAT1, LMNB2, CLDN17, LRRC10B,
DQX1, SLFN11, IFIT3, RAI2, WDSUB1, PGBD5, LMAN1L, KRT81, SYCE2, CHRM2, RPTOR, HTRA1, C2CD4C, CORO7, ELOVL7, TRIM16, NPY5R, FSCN2, ASPDH, PKDREJ, DDIT4, PPIL4, YARS1, TSPYL6, DRD4,
PEX11A, BAX, CLUL1, CEP72, OAS1, HOXC13, GEMIN5, TMEM154, ELAPOR2, KLHL2, NANOS1, UBE2S, PLAT, TSPOAP1, GALNT7, SNPH, KRT76, LINC01551, GPT2, GNE, PROP1, PGM1, CRISPLD1, MFSD11, SPINK5,
LOC388942, ZMAT4, ZNF879, LIMA1, LOC100499194, SLC7A7, HAAO, HCP5, SECTM1, HSD17B11, FOXF2, GNL3, CPAMD8, SERPINA3, IPO11, MDK, MAFK, C6orf141, FGF6, CCL24, ZNF649, OR8D1, BOLA3, CYS1, ADAM2,
COLEC11, GPC2, HK2, MATCAP1, IQCC, ZP2, MT2A, TACR3, MMP10, STAR, TERF2IP, GPR143, C1orf87, GNPNAT1, ZNF780A, POLQ, OR6W1P, TRANK1, PLAC9, CHST12, OR51I2, TSHB, CHD1, RNF149, KRT15,
ADAMTS16, GJB3, ARHGEF19, HTR1E, SPA17, OLFML2A, TEX44, FAS, PEG3-AS1, C8G, MTHFD2, BEGAIN, SAC3D1, OR5V1, ARHGEF6, HSD11B2, OR52D1, RRAGA, OIT3, RWDD3, GRB14, IFNW1, SCN1B, HDAC2, PRAMEF10,
PDHX, LOC389765, SYPL2, MYH10, SCNN1B, RAMP3, BMP10, CCDC107, ADD3, FLNA, NOXO1, XAF1, CAPN8, DRC10, IGSF1, GLUL, MATCAP2, SLC22A9, HOXC5, RND2, FBXL9P, SERPINI1, CHCHD10, UNKL, TMEM40,
ZNF154, PKDCC, GABBR2, ATP6V0A4, H3-3A, PTGER2, ULBP1, COPZ2, UTP18, RASSF2, C3orf22, ADAD2, IL40, ARL15, ABCC12, KANK3, MARK2, ABCA11P, GZMM, SPAST, PLEKHA1, FAM170A, FLRT1, THG1L, CD1E,
PRSS53, AXIN1, BCAR3, GUCY1B2, ADAMTSL2, GALR2, HOXA1, CHRNG, HIPK4, RNF41, CLEC10A, SLC1A5, TRIM41, ZP4, MIR622, INSR, RAB2B, SLC12A2, HSPB8, TPRA1, VANGL1, C19orf73, XRCC3, NR3C2, MAMSTR,
ZNF268, MTCP1, KCTD21, P2RX3, TMEM129, FZD4, LRRC52, SRFBP1, AQP5, KIF7, LYPD5, PKP2, PSTPIP2, GPX7, RTN2, GRWD1, FAM169BP, PYCR1, KRTAP5-2, ERP27, ZNF227, LNP1, FGF23, ERAL1, ACAD8,
NAGS, AMELX, DEFB132, PGBD1, RILPL1, ZDHHC1, DDHD2, PGLYRP3, SGK1, LGR6, PCBP4, RTTN, GCNA, PVRIG, GK2, NKX2-8, ZBTB12, MGC15885, PSPN, ZBTB34, WARS1, HPCAL4, BST2, CX3CR1, CHSY3
